# Salubrinal

Organism: Homo sapiens
Source: Enrichr library LINCS L1000 Chem Pert Consensus Sigs
Set type: genes differentially expressed after treatment with a drug or compound
Resource: https://maayanlab.cloud/sigcom-lincs/#/Download

Up-regulated or higher (243):
ABCB6, ABCC3, ABCC5, ABCG2, ABLIM3, ACD, ACLY, ADGRG1, ADIRF, AGT, AGTR1, AHNAK, AHNAK2, AKAP12, AKR1B10, AKR1C1, AKR1C2, AKR1C3, ALDH3A1, ALDH4A1, AMACR, ANK2, ANPEP, ANXA1, ANXA11,
ANXA2, ANXA5, APOC2, AQP3, ARHGAP29, ARL4A, ASAP2, ASNS, ASS1, ATP5PD, ATP6AP1, BAG3, BAMBI, BASP1, BBOX1, BDH1, BHLHE41, BIN1, BPHL, C1S, C2CD5, C3, CAMK2N1, CAPN2, CBR3,
CBS, CCN2, CCNA1, CD93, CD99, CDCA4, CEBPD, CFDP1, CHL1, CHN2, CHST15, CLDN8, CLGN, CLU, COL6A3, COLEC12, CPT1A, CPVL, CRAT, CSTA, CXCL1, CXCL14, CXCL8, CYBRD1, CYP1A1,
CYP1B1, DCUN1D4, DCXR, DDIT4, DEPP1, DOCK4, DOK5, DUSP3, DYNC1I2, DYNC2H1, ECHDC2, EIF1AY, EMP1, ENO2, ENPP1, ERG, F3, FAH, FAM50A, FASN, FBXL12, FCGBP, FGFR4, FSD1, FST,
GAS1, GNAI1, GOLGA8A, GPR153, GRB10, HDAC6, HMGA1, HMOX1, HSPA5, HTATIP2, IER3, IFI27, IGF2BP3, IGFBP2, IGFBP4, IGFBP6, IGHMBP2, IL2RG, IMPDH2, ISG15, JPT1, KDM5D, KLF6, KLHL21, KRT13,
KYNU, LASP1, LGALS3, LOX, MAB21L2, MAFB, MAL, MAN1C1, MAOB, MAP4K4, MARCKS, MEIS1, METRN, MPDZ, MST1, MVP, MX1, MYOF, NDRG1, NDRG3, NELL2, NETO2, NPAS2, NPIPA1, NPR1,
NPY, NQO1, NQO2, NRP1, NTRK2, NUCB2, NUP85, P4HTM, PALMD, PBX3, PCK2, PCOLCE, PCOLCE2, PDE4DIP, PGM1, PIP, PIR, PLA2G4A, PLCB3, PLXDC1, PPARG, PPP2R2B, PRKCA, PSAT1, PSMD4,
PTPRK, PTX3, RAB6A, RALGDS, RAP1GAP, RFNG, RGS10, RIN2, RNF167, RPS4Y1, RUSC1, S100A10, S100A2, SASH1, SCGB2A2, SCUBE2, SEMA4C, SERPINB2, SERPINB6, SH3YL1, SLC16A5, SLC1A3, SLC2A4RG, SLC7A11, SLPI,
SORBS1, SPRR3, SQSTM1, SRGN, STAB1, STC1, STC2, STN1, SYBU, SYNM, TACC2, TARBP1, TBC1D16, TBC1D8, TCTA, TFPI2, THBD, THBS4, TIMM22, TIMP4, TIPARP, TM4SF1, TMOD1, TNFAIP3, TNFRSF21,
TRIB3, TRIM14, TRIOBP, TUBB2A, TXN, TXNDC9, UBR7, UGDH, UGT2B28, VAT1, VEGFA, VWA5A, VWF, WASHC3, WDR7, WWTR1, ZFPM2, ZIC1

Down-regulated or lower (244):
ACTN4, ADIPOR2, ANKRD46, ANXA3, APOBEC3G, ARNT2, ASCL1, ATG5, AUTS2, BACH2, BCL11A, BCL2A1, BIRC5, BPI, BTBD3, C4BPA, CA2, CADM1, CAMP, CASP10, CBFA2T3, CCNB1, CCNC, CCND2, CCP110,
CD200, CD34, CD38, CD40, CDC42EP3, CEACAM1, CEACAM6, CEACAM8, CEBPZ, CEMIP, CFTR, CKS2, CLCA1, CPM, CRISPLD2, CRP, CTPS1, CTSE, CTSH, CTSS, CXCL10, CXCL11, CXCL12, CXCL9, DACT1,
DCT, DDX47, DEF8, DEFA4, DEPTOR, DHX40, DLGAP5, DMBT1, DNAJA3, DRAM1, DUOX2, E2F8, ECHDC1, EDN3, EIF4E2, EIF4G1, EIF5A, ELANE, ENC1, ERAP2, EXOSC4, FABP6, FBXO5, FCN3, FOLR1,
FOXG1, GALNT12, GLS, GNPTAB, GPNMB, GRB7, GRHL2, GSTP1, GTF2B, GTPBP8, HBB, HBD, HDDC2, HOPX, HOXB6, HOXB7, HP, HPS5, ID1, ID3, ID4, IL27RA, IPO13, IRF8, ITGAM,
KANK1, KCNK3, KCTD14, KCTD5, KIF5C, LBH, LDHB, LEF1, LITAF, LRRC40, LTBP1, LY6E, MAD2L1, MAGEA12, MAGEA3, MAGEA4, MAGEA6, MARCO, MBIP, MED24, MED6, MET, MLLT3, MLXIP, MMP7,
MMP8, MNDA, MOXD1, MRPS12, MRTO4, MUC4, MYB, NFATC3, NFE2, NFE2L3, NIP7, NKX2-1, NMU, NOTCH1, NPTX2, NRGN, NUAK1, NUFIP1, NUP58, NXN, OLFM4, OSR2, OXCT1, P3H2, PCCB,
PCP4, PHACTR2, PIN1, PKN2, PLBD1, PLCB1, PLCB4, PLEK2, PLK2, PLS1, POLE3, POLR1C, PON3, PPID, PPP1R12A, PPP2R3C, PRAME, PRKAR2B, PROM1, PSMA4, PTGIS, QPCT, QRSL1, RAB11FIP1, RAB25,
RAD51C, RBM3, RBPJ, REEP5, REL, REV3L, RGS13, RIPOR2, RNF125, RRP12, RRS1, RUBCNL, S100A12, S100A8, S100A9, SCAF8, SEC63, SFN, SFTPA2, SFTPB, SFTPC, SFTPD, SH3BGRL, SLC34A2, SMC1A,
SNRNP40, SOCS1, SPATS2, SPINT2, SQLE, SRP54, SST, STAM, STMN1, STRN3, STX7, STXBP6, TBPL1, TESC, TFB2M, TIMM17A, TIMP3, TLK2, TMEM70, TNFSF10, TPD52L1, TPK1, TPM1, TPSAB1, TRIAP1,
TRIB2, TRIT1, TRMT11, TSPAN13, TXNL4B, TYMS, UBE2S, UGCG, UGT8, USP10, VAV3, VCAN, VGLL4, WIF1, WTAP, XYLT1, YTHDF2, ZNF45, ZNHIT6
